LJP006 HCC515 24H-PI-103-10
Homo sapiens, Enrichr library LINCS L1000 Chem Pert

Set type: genes differentially expressed after treatment with a drug or compound
Resource: https://clue.io/

Up-regulated or higher (111):
MT2A, ANKRD12, SQLE, F13A1, CYP4B1, QPCT, GPR137B, TCTA, CCNG2, TXNIP, SLC7A11, LAMP2, LETMD1, C6orf62, MUC1, SULT1C2, TM7SF2, TNFSF10, PAPSS2, CTSB, NOP53, P2RX4, CFB, HBP1, FOLR1,
ETV1, SCD, PAM, ZNF91, TSPAN4, IRF9, TRIB2, PDGFC, SLC37A4, SREBF2, SCNN1A, CAST, EIF4B, CAMLG, N4BP2L1, FGG, GAA, PCP4, LAMP1, SMPDL3A, SSBP2, CD55, NCK1, PNRC1, KLHL24,
KCNMA1, TCF7L2, GRN, IRS2, HMGCS1, FOXO4, ANK3, FDFT1, MME, SYT1, DSP, SLC16A6, DNAJB9, MTSS1, PPL, SC5D, ARMCX1, LDLR, NFE2L1, SNHG32, MSMO1, NPC1, GM2A, SLC25A6, NUPR1,
TSC22D3, ZNF277, SGK1, IFIT1, H2BC5, GAB2, PDZK1IP1, H2AC6, ITGBL1, FSD1, SCGB1D2, AQP9, ORAI3, HNMT, SERPINA1, CLEC7A, TPP1, HMOX1, SLC7A7, NEAT1, CHI3L1, STK10, DEFB1, KLF6, MAFB,
ZCCHC14, SAT1, NEU1, GOLGA8A, IGBP1, ATP9A, TFPI, POLR1D, IFI6, INSIG1, DPP4

Down-regulated or lower (68):
FABP5, LUM, SRSF7, SERPINE2, CXCL1, ITM2A, TIMELESS, EREG, MFAP4, FKBP14, HES1, FOSL1, CENPU, MSH2, PLA2G2A, VRK1, RRM2, FEN1, RFC4, CTSZ, IGFBP4, GPRC5A, NUP85, TFRC, TRIP13,
RFC2, IGFBP3, CTPS1, CCND1, MYBL1, MYBL2, CA2, DDX21, RFC5, MCM3, DNAJC9, CSE1L, LMNB1, DTL, CCNF, ATAD2, BUB1B, CCNA2, GINS1, CCL2, SRM, CDC25A, NOLC1, SIK1, ARL4C,
SLN, NES, MLLT11, DBF4, CXCL8, ELN, TUBG1, LIG1, MCM10, MCM4, PCNA, CAVIN1, LIF, CDC6, CALR, COL5A1, RAD51, MRTO4
